Sodium Salicylate_C32
Homo sapiens, Harmonizome dataset Tahoe Therapeutics Tahoe 100M Perturbation Atlas

Sodium Salicylate perturbation in C32 cell line (Tahoe Therapeutics)

Set type: drug perturbation
Association: gene-drug perturbation associations by differential expression of gene following drug perturbation
Measurement: gene expression by RNA-seq

Increased expression (100):
FN1, KMT2E, NDRG1, VGF, PABPC1, HSP90AB1, APLP2, RBPJ, RNF145, LEF1, MKLN1, HILPDA, SFTPA2, GLS2, FTH1, FLNA, POTEF, UBR5, VEGFA, DSCAM, ACSL3, ZNF292, BRD2, KDM5B, NUP58,
FOSL1, ATP1A4, DST, FNDC3B, CABIN1, EEF2, P4HB, CCNL1, YWHAG, PTPN12, TMEM178B, EPS8, FOS, YBX1, MYH9, KMT2C, UBE2H, ANXA2, MACROD2, NFAT5, FOSB, FLNB, PHC2, COPA, CSNK1A1,
PDLIM5, RYBP, SETD5, FMNL2, RAD23B, IGFBP3, SFPQ, ABTB2, MSN, CD44, PTMS, LOC102724023, ZSWIM6, KDM6A, PLEC, ITPR2, TXNIP, SREK1, RNASEH2A, ATP2B1, HELZ, EIF4G2, SPTBN1, MACF1, IGF2BP2,
HSP90AA1, P4HA1, CEMIP2, SERPINA3, MITF, PCBP2, PUM1, SPARC, HNRNPA1, FYN, XPO1, REV3L, HNRNPC, UAP1, UTRN, AKAP12, RLF, EGR1, RBM39, LUC7L3, IRS2, ZFP36, HIVEP3, RBM33, CHPF

Decreased expression (100):
MAGI2, GAPDH, MDGA2, PITPNC1, IFI16, HSPA5, BACE2, VIM, TBC1D22A, GPC6, SLC5A3, PRELID2, NPC1, PRKRIP1, ENO1, MT2A, ACTG1, SERPINE2, PTTG1IP, TMTC2, COL19A1, FMN1, PARVB, TNFRSF19, IMMP2L,
NAV2, ZMYND8, CUX1, SLC25A36, ZBTB20, CDK14, RPLP1, IER3, TM4SF1, ARPC2, OXR1, MDM2, OSMR, PTGS2, CD109, MTHFD1L, AHNAK, CALU, SCFD2, PGK1, RUNX1, GNAQ, FBXL7, A2M, MARK3,
NLGN1, EHBP1, CANX, CD63, PDK3, ST3GAL6, VDAC1, ZSWIM5, FRMD4A, TMEM123, RPL35A, NAV3, IL1RAP, LARGE1, HLA-B, ERO1A, RPS24, SNTB1, ARFGEF3, UBE3C, LDHA, TAS2R14, PTK2, GDF15, ARL6IP1,
GBE1, ESYT2, ATXN1, RBMS3, TMSB10, FHIT, POM121, LINGO2, ITGB8, S100A6, PJA2, BZW1, STXBP1, IQGAP1, PUS7, SBF2, IRF2BP2, ASPH, NPAS2, RPL34, SNX14, TULP4, WDFY1, GHR, STAU1
